Organism: Homo sapiens
Source: Harmonizome dataset LINCS L1000 CMAP Chemical Perturbation Consensus Signatures
Set type: small molecule perturbation
Association: gene-small molecule associations by differential expression of gene following small molecule perturbation
Measurement: gene expression by L1000 assay

Increased expression (7):
- WASHC4 (WASH complex subunit 4)
- SPRED2 (sprouty related EVH1 domain containing 2)
- COPZ2 (coat protein complex I subunit zeta 2)
- ZNF460 (zinc finger protein 460)
- TNN (tenascin N)
- MFAP5 (microfibril associated protein 5)
- ISLR (immunoglobulin superfamily containing leucine rich repeat)

Decreased expression (7):
- CD40 (CD40 molecule)
- RXYLT1 (ribitol xylosyltransferase 1)
- MAMLD1 (mastermind like domain containing 1)
- PTPRT (protein tyrosine phosphatase receptor type T)
- PTGS2 (prostaglandin-endoperoxide synthase 2)
- HS2ST1 (heparan sulfate 2-O-sulfotransferase 1)
- SIK1 (salt inducible kinase 1)

Gene set: P-22077
